Vinblastine (sulfate)_NCI-H596
Homo sapiens, Harmonizome dataset Tahoe Therapeutics Tahoe 100M Perturbation Atlas

Vinblastine (sulfate) perturbation in NCI-H596 cell line (Tahoe Therapeutics)

Set type: drug perturbation
Association: gene-drug perturbation associations by differential expression of gene following drug perturbation
Measurement: gene expression by RNA-seq

Increased expression (88):
EGFR, ZFAND3, KANSL1, SERPINE1, SLTM, FLNB, HSP90AB1, RTN4, KTN1, FNDC3B, AK1, RAP1B, ANKRD12, PCCA, ANXA2, PRRC2C, TMTC2, AGAP1, PTPN12, CREB5, NCOR1, NAP1L1, GPC6, HERC4, NAMPT,
RORA, ERO1A, HSP90AA1, TANC2, RBPJ, TXNRD1, SPTBN1, VPS13C, MYCBP2, ERRFI1, PTPRM, ANKRD11, NEK7, PLOD2, AHNAK, COL4A5, EPB41L3, IMMP2L, DSCAM, JMJD1C, GSK3B, EEF2, AKAP13, KMT2E, DTNA,
PDLIM5, ACTN4, WDR43, MACF1, DYNC1H1, AKAP12, MMAB, SEC31A, POTEF, SND1, PITPNC1, DST, RAB7A, GOLGA4, GDA, CDH11, MYO1E, ITGB1, ITGA2, RUNX1, COL5A2, PARD3, CD55, BMERB1, FMNL2,
DOCK4, TFPI2, HNRNPA2B1, MED13, GBE1, SAMD4A, NFAT5, ELL2, HSPA5, SMYD3, FTL, MAML3, TJP1

Decreased expression (68):
TMSB10, HMGA2, CDH13, VIM, EXT1, TPT1, GAPDH, ROBO2, MT2A, TRIO, NALF1, IGFBP3, RPS12, STC1, PDE4D, RPL35A, IGF2, B2M, RPL37A, DIAPH2, IGF2BP2, RPL23, RPL12, COL5A1, CEMIP,
RPL9, RPL19, RPS25, SIPA1L3, RPS19, FN1, RABGEF1, RPL34, DCBLD2, RPS6, PABPC1, VCL, NPEPPS, NAV2, RPS8, RPS23, ASPH, ENO1, MCL1, PDE10A, CXCL8, RPLP1, RPS3, PRKCA, RPL26,
HNRNPC, PTMA, NKD1, LMO7, LAMB3, LDHA, PSD3, EIF1, EFNA5, NDRG1, ERBIN, ZBTB20, HSP90B1, FTH1, RIMS2, SPIRE1, ACTG1, P4HA1
